Set: LJP008 HCC515 24H-KU-60019-10
Species: Homo sapiens
Database: Enrichr library LINCS L1000 Chem Pert
Set type: genes differentially expressed after treatment with a drug or compound
Resource: https://clue.io/

Up-regulated or higher (104):
- MVP (major vault protein)
- ACSL1 (acyl-CoA synthetase long chain family member 1)
- NPC1 (NPC intracellular cholesterol transporter 1)
- M6PR (mannose-6-phosphate receptor, cation dependent)
- SOD2 (superoxide dismutase 2)
- AMDHD2 (amidohydrolase domain containing 2)
- LEPROT (leptin receptor overlapping transcript)
- HMGCS1 (3-hydroxy-3-methylglutaryl-CoA synthase 1)
- GPX3 (glutathione peroxidase 3)
- AKR1B1 (aldo-keto reductase family 1 member B)
- CST1 (cystatin SN)
- CHI3L1 (chitinase 3 like 1)
- TSC22D3 (TSC22 domain family member 3)
- CRISP3 (cysteine rich secretory protein 3)
- LCN2 (lipocalin 2)
- HEXB (hexosaminidase subunit beta)
- SPP1 (secreted phosphoprotein 1)
- NPC2 (NPC intracellular cholesterol transporter 2)
- CTSD (cathepsin D)
- RRAGD (Ras related GTP binding D)
- CXCL8 (C-X-C motif chemokine ligand 8)
- GPNMB (glycoprotein nmb)
- LY96 (lymphocyte antigen 96)
- EDEM1 (ER degradation enhancing alpha-mannosidase like protein 1)
- GDF15 (growth differentiation factor 15)
- ZNF91 (zinc finger protein 91)
- SULT1C2 (sulfotransferase family 1C member 2)
- ICAM1 (intercellular adhesion molecule 1)
- GNS (glucosamine (N-acetyl)-6-sulfatase)
- CYP1B1 (cytochrome P450 family 1 subfamily B member 1)
- OPTN (optineurin)
- ME1 (malic enzyme 1)
- ENO2 (enolase 2)
- ATP6V1C1 (ATPase H+ transporting V1 subunit C1)
- YPEL5 (yippee like 5)
- GNPDA1 (glucosamine-6-phosphate deaminase 1)
- EMC3 (ER membrane protein complex subunit 3)
- TXNRD1 (thioredoxin reductase 1)
- RRAGC (Ras related GTP binding C)
- NEU1 (neuraminidase 1)
- FUCA1 (alpha-L-fucosidase 1)
- SLC7A11 (solute carrier family 7 member 11)
- DUSP3 (dual specificity phosphatase 3)
- MAP1LC3B (microtubule associated protein 1 light chain 3 beta)
- LPIN1 (lipin 1)
- MLPH (melanophilin)
- MME (membrane metalloendopeptidase)
- RAB29 (RAB29, member RAS oncogene family)
- ABHD4 (abhydrolase domain containing 4, N-acyl phospholipase B)
- CD163 (CD163 molecule)
- FYB1 (FYN binding protein 1)
- CCPG1 (cell cycle progression 1)
- SELL (selectin L)
- TPP1 (tripeptidyl peptidase 1)
- PSAP (prosaposin)
- APLP2 (amyloid beta precursor like protein 2)
- CTSL (cathepsin L)
- DHCR24 (24-dehydrocholesterol reductase)
- PIK3IP1 (phosphoinositide-3-kinase interacting protein 1)
- GREM1 (gremlin 1, DAN family BMP antagonist)
- CTSB (cathepsin B)
- PLXNC1 (plexin C1)
- BLVRB (biliverdin reductase B)
- PHYH (phytanoyl-CoA 2-hydroxylase)
- LAMP2 (lysosome associated membrane protein 2)
- SPINT2 (serine peptidase inhibitor, Kunitz type 2)
- GRN (granulin precursor)
- HMOX1 (heme oxygenase 1)
- POR (cytochrome p450 oxidoreductase)
- LAPTM4B (lysosomal protein transmembrane 4 beta)
- MAPT (microtubule associated protein tau)
- F2RL1 (F2R like trypsin receptor 1)
- BASP1 (brain abundant membrane attached signal protein 1)
- GLS (glutaminase)
- CD59 (CD59 molecule (CD59 blood group))
- GPR137B (G protein-coupled receptor 137B)
- RAP1GAP (RAP1 GTPase activating protein)
- SRPX (sushi repeat containing protein X-linked)
- SC5D (sterol-C5-desaturase)
- OAT (ornithine aminotransferase)
- GLRX (glutaredoxin)
- C6orf62 (chromosome 6 open reading frame 62)
- WIPI1 (WD repeat domain, phosphoinositide interacting 1)
- SQSTM1 (sequestosome 1)
- PRUNE2 (prune homolog 2 with BCH domain)
- HMGCR (3-hydroxy-3-methylglutaryl-CoA reductase)
- LAMP1 (lysosome associated membrane protein 1)
- INSIG1 (insulin induced gene 1)
- RIT1 (Ras like without CAAX 1)
- SLC38A6 (solute carrier family 38 member 6)
- ALDH2 (aldehyde dehydrogenase 2 family member)
- FTH1 (ferritin heavy chain 1)
- CYP4B1 (cytochrome P450 family 4 subfamily B member 1)
- SCNN1A (sodium channel epithelial 1 subunit alpha)
- SDCBP (syndecan binding protein)
- CTSA (cathepsin A)
- KLF6 (KLF transcription factor 6)
- ARL8B (ARF like GTPase 8B)
- VAT1 (vesicle amine transport 1)
- SPINT1 (serine peptidase inhibitor, Kunitz type 1)
- FABP4 (fatty acid binding protein 4)
- IL7R (interleukin 7 receptor)
- G0S2 (G0/G1 switch 2)
- B4GALT5 (beta-1,4-galactosyltransferase 5)

Down-regulated or lower (92):
ADAMTS1 ASF1B ATAD2 BCHE BIRC5 C1orf115 CCL2 CCNA2 CCND2 CCNF CDC20 CDH2 CDK1 CKS1B COL1A2 COL3A1 CPE CSE1L DACH1 DDX3Y DHFR DMD DTL DUSP2 DUT
EZH2 FEN1 FERMT1 FGFR3 FLRT2 GINS1 GINS2 GJA1 H2AX HES1 HMGB2 ID4 IFNG KIF20A KLHL23 LIG1 LMNB1 LUM LYPD1 MCM2 MCM4 ME2 MGP MKNK1 MYCBP
NELL2 NES NFIB NID1 NPTX2 NR2F1 NR2F2 NR4A2 ODC1 PCLAF PCNA PLCXD1 PLK1 PLS1 POLE2 PRC1 RARRES2 RBP1 RGS2 RPS4Y1 RRM1 RRM2 SIK1 SLC16A1 SMC4
SPARC ST18 STMN1 SULF1 SUV39H1 TESC THBS2 TK1 TOP2A TOX3 TPX2 TRIP13 TSPAN8 TYMS WEE1 YKT6 ZWINT
